Organism: Homo sapiens
Source: Enrichr library LINCS L1000 Chem Pert
Set type: genes differentially expressed after treatment with a drug or compound
Resource: https://clue.io/

Up-regulated or higher (86):
EP300 PTMA HSP90B1 PAX4 NR0B2 CPD SNHG20 MELK SIGLEC8 ATP2C1 GCLC CXCL11 RASA1 LOX RPA1 NOTCH1 LAP3 ERLIN1 GTSE1 CEP76 PHGDH NR0B1 CDK10 DICER1 PHKA1
JUN C11orf58 PLCE1 SPICE1 SLC27A3 PPP1R14B PRX PRR5 TJAP1 CCL2 ORC1 FAM234B NR3C1 GLRX VEGFA RREB1 WNT7A AASS CTF1 VPS26C ADD3 PTK2B LDLRAP1 HSPH1 PPFIBP2
PDGFRL GFUS CDHR1 FN1 DUSP26 REEP4 WSB2 EDA NFIB NPDC1 MAP2K7 CYP2W1 LHX1 PIP4K2A NPEPL1 SYNGR3 NBR1 ADH5 ARHGAP12 CAPN10 ERAP1 RGS9 PPIA FZD2 CDH3
AKR1C1 APOOL IGF2R SERPINB13 INO80B ALDOB PKLR AMELY CTRB2 IMPDH1 COIL

Down-regulated or lower (44):
ABCC6, ABCC8, ADA, ADCY2, AIMP2, ALPL, AMBN, AMDHD2, ARID5B, ASGR2, ATP5PD, BAHCC1, BAHD1, BCR, BHMT2, BZW1, CALM1, CARMIL1, CCDC33, CCDC40, CCDC81, CDH17, CNPY2, CRHR1, CYP2A7,
DCPS, DMXL2, GFRA2, HTR2C, IQCH, KAZALD1, LDAH, LPCAT4, MTERF3, MTNAP1, NALF2, NUP188, RRAGA, URI1, ZNF821, ZSCAN12, ZSCAN16, ZYX, ZZEF1

Gene set: CPC006 H1299 6H-bo2 (inhibits rad51)-40.0
